KAT14
Homo sapiens, CM4AI KOLF21J CRISPRi Gene Perturbation Atlas, Harmonizome

Up-regulated genes (228):
VPREB3, RBM44, GLIPR1, CCT2, SERPINA12, CABP7, OR9H1, LHFPL1, TH, UGT2B4, BLVRB, TF, AVPR2, CFAP157, OR9Q1, TMEM59, CSMD3, SCGB1A1, LOC124906010, YIPF7, PTPRC, CD79A, SLC4A9, LYG1, PEX12,
SCRT2, STEAP4, TBL3, PAX5, LRRC61, GRAPL, ST8SIA4, SUPT20HL2, C11orf87, PLAAT2, H4C1, OR52A5, TLN2, SOX3, CSNK2A2IP, ALOX12, MAEL, PCDHGB7, IL23R, FPR3, C8B, MECR, PLIN4, LRRN4CL, SLC2A2,
PLCH1, TMEM52B, MDN1, WASHC2C, NTN5, KCNA3, SPATA4, OXT, VMP1, PNMA6F, CA6, ADIRF, GABRA4, PPIP5K2, GSDMA, H2BC1, CELA1, IL1A, RAB1B, C19orf67, AOC1, HBZ, SEMG1, TMIGD1, ZWINT,
GLUD2, CCL25, SLC6A13, NFILZ, KCNS1, ADGRG1, GLOD5, TTLL2, SLIRP, GFAP, HSPA1L, PBX2, MTHFS, OR52N4, OR2A7, ANGPTL3, DRD2, PIGL, RNF227, H4C14, AMER2, CPLX4, H3-7, SLAMF1, INHBC,
OR13G1, CBX8, ABCC3, GTF2A1L, QRFP, OR51I2, MYH9, CLCA4, IRX4, CFAP45, CXorf58, ASCL2, B4GALNT2, FLACC1, SLC25A31, BEST1, CH25H, PCDHGB1, SCN10A, C9orf85, TRAM1L1, SLC6A18, IL10RA, BBS9, SAP25,
PCDHA1, NOD2, G3BP2, LCT, C13orf46, RUFY4, SHBG, HS3ST4, NPIPB7, KLRG1, MTNR1B, THADA, EDN1, PHF24, ACOX2, IGSF22, DLEU7, NCF1, KIAA1671, PIH1D2, FHL5, GOLGA6C, LOC114841035, FNDC7, B3GALT4,
OR10A2, CARD18, ZBTB8B, DOK2, AQR, AVPR1A, NRN1, TMEM132E, RRAD, SUGCT, ABTB2, RCC1L, NPIPA9, ENDOU, SNRNP40, PTGER3, ALPK2, TMEM272, PNPLA1, LRIG3, ASMT, EPHA3, PDLIM5, FGR, WAS,
GPRC5A, TKTL1, DONSON, PPDPFL, SLC14A1, FOXN4, ADAM33, OR2AJ1, ZNF467, LKAAEAR1, ADAM20, ILDR2, AGK, ACKR2, PRAM1, CCNA1, MRO, CPNE1, SULT1A3, URAD, KCNJ9, SERP2, GPRC6A, POU3F2, ARHGEF2,
LOC124903233, CSF2RA, OR2A12, MS4A13, TAF7L, C15orf62, CDK5R1, RNPC3, ELP6, DUXB, VEPH1, RSPH10B2, CCK, S1PR1, SLC38A8, SELP, SLC28A1, PIK3IP1, CAGE1, LHX2, SMCO3, GJB6, SLC22A13, ASCL5, REXO2,
DENND2D, BHMT, MMP1
